Thz1 Cdk7 Stat Bcl2 GSE79955 1
Homo sapiens, Enrichr library RNAseq Automatic GEO Signatures Human

Study: GSE79955
Set type: genes differentially expressed between conditions of a GEO RNA-seq study

Up-regulated or higher (250):
AC006042.8, AC010677.5, AC010970.2, AC011330.5, AC016739.2, AC109486.1, ACO1, ACTB, AK3P3, AKR1B1, AKR7A2P1, ALDH9A1, ANKRD20A1, ANXA2, AP3S1, ARB2A, ARGFXP2, ARHGAP33, ASNS, ATAD3C, ATP5F1B, ATP5MF, ATP5PO, B3GNT4, BCLAF1,
BNIP3L, BRK1, BTBD18, BTF3, C4orf17, CALML6, CAP1, CAPZA2, CCDC150, CCNL1, CCNL2, CD209, CEP128, CHMP4BP1, CIMIP2A, CMTM6, CNTF, COX6C, COXFA4, CRIPTO, CRY1, CTD-2262B20.1, CTD-2318O12.1, CYP2D6, CYP2D8P,
CYP3A43, DBF4P1, DDX18P1, DDX39B, DEPDC1B, DNAAF1, DYNAP, DYNC1LI2, DYNLL2, EEF1A1, EEF1A1P24, EFR3A, EIF3H, EIF4G2, EXOC4, FAM162A, FAM199X, FBXL2, FDX1P1, FGFR1OP2, FKBP1A, FTH1P16, GP6, GPD1L, GUSBP2,
GUSBP9, H3-3A, H3P6, HIC2, HINT1, HMBOX1, HMGB1P24, HMGB3P14, HNRNPA1P49, HPRT1, HSP90B1, HSP90B2P, HUS1B, IER2, IER3, IL11RA, INSYN2B, KCNAB1, KCNT1, KHDRBS1, KLHL11, KLHL15, KRT18P31, LAMTOR5, LRRC19,
LY6G5B, MAGT1, MAN2C1, MAPK1, MASP2, MCC, MDH1, MED28, MRPS18AP1, MSL2, MTMR3, MTPN, MXRA8, MYL10, MYL12B, NAP1L4P1, NAPB, NEK7, NKAPP1, NKTR, NNAT, NPM1P37, NPTN, NQO1, NSUN5P1,
NT5DC3, NUTM2G, NXF1, OCIAD2, OCLM, ODCP, OTUD3, PAXBP1, PDIA3, PDXDC2P, PGA3, PHB1P12, POLR2A, PPP1R12B, PPP2R3A, PRG4, PRKAB2, PRSS12, PSMA2, PSMD2, RAD18, RBM15, RBM33, RBPMS, RC3H1,
RCC2P6, RGS17P1, RHOA, RNPEP, RP1-228P16.1, RP11-1023L17.1, RP11-124L9.1, RP11-1264N5.1, RP11-161H23.10, RP11-176H8.1, RP11-188C12.2, RP11-228M15.1, RP11-22B23.2, RP11-231P20.5, RP11-247I13.3, RP11-290L7.5, RP11-381O7.3, RP11-423H2.1, RP11-44M6.3, RP11-456P18.2, RP11-492M23.2, RP11-551L14.7, RP11-551L14.8, RP11-57C19.2, RP11-599J14.2,
RP11-767N6.2, RP11-777F6.3, RP13-638C3.6, RP4-612B15.2, RP4-635E18.9, RP4-814D15.1, RP5-1056L3.3, RP5-966M1.7, RPA4, RPL11, RPL12P13, RPL17, RPL22, RPL23, RPL23AP65, RPL24, RPL32, RPL35A, RPL39, RPL3P1, RPL4P6, RPL7, RPS10, RPS10P3, RPS12P31,
RPS20, RPS6, RPS8, RPSA, RRAS2, RRN3P2, SEC61G, SELENOF, SEPTIN7, SIGLEC15, SKP1, SLC26A5, SLC71A3P, SLED1, SMS, SNAPC3, SNX1, SPIDR, SPRY4, SRP14, SRP72P2, SRRM2, STX16, SUCLG2, SUGT1P3,
SV2B, TAS2R14, THOC3, TMA7, TMBIM6, TMOD3, TMX3, TNFRSF13C, TNFSF12-TNFSF13, TNPO1, TRA2A, TTC3, TYRO3P, UBE2FP1, UBE2Q2P1, UBL5, WDR38, YBX1, ZBP1, ZBTB34, ZC3HAV1, ZMAT3, ZNF460, ZNF587B, ZNF750

Down-regulated or lower (250):
LCMT2, EPOR, KLHL26, TOE1, APPBP2, RBSN, NME6, MMACHC, ZSCAN26, ISG20L2, GTF2E1, ZNF200, ZNF557, ZNF485, DOK1, ZNF830, C1orf74, PTPRE, BLOC1S4, ZC3H4, C21orf91, TMEM229B, ZNF143, AC244489.1, KCTD2,
TRIM11, ATF7, ZNF561, AKAP3, MUL1, ZNF142, ZNF175, FEM1A, NEIL3, CSTF1, DUS2, RIOX1, ZSCAN29, RNF135, C5orf34, ZNF133, GNAL, MOCS3, JAGN1, RHOH, PPP1R10, GEMIN4, ARHGAP31, ETAA1, DCP1B,
WDR33, PIP4P1, PTCH1, C14orf93, FSAF1, TGIF2, ZNRF3, ZNF691, CCDC71, TMEM186, RP4-682C21.2, PEX12, FOXK1, FADD, WDR73, BTN2A1, S1PR2, ZSCAN21, PTCD1, KRCC1, MTCL2, ZNF689, DNAJC14, SEPHS2, ZSWIM3,
RIBC2, MTHFSD, PHF23, ZKSCAN5, JMJD6, CDKN2AIP, IFT70B, ALX3, RTP4, HMGXB4, IRGQ, FDXACB1, TUBD1, ZSCAN16, SETDB1, SLC66A1, COA7, METTL23, APOLD1, ERCC4, MED9, KAT14, KDM8, BET1L, NUDT18,
BICRAL, BTN2A2, ALKBH4, CCDC137, ZBTB9, CSF1, MEPCE, THNSL1, RIPK1, PCF11, ZNF613, DDX28, C8orf58, TERF2, TIGD6, MIS12, SURF6, ZBTB49, AC011290.5, BHLHE40, C2orf42, MRM2, TRMT10C, FKBPL, ZNF564,
GOLPH3L, ZNF786, ZNF764, CBX2, ZBED8, SLC25A19, KNOP1, RTL6, TGIF1, RP11-27I1.4, MTFR2, FIZ1, RAB3A, ZNF792, CCDC97, IKZF4, ZKSCAN3, FAM222A, CCNF, ZNF775, TRIM27, GEMIN6, DNAAF2, ZNF174, TMEM203,
STRADA, PIGBOS1, ZNF48, RNF41, RFWD3, CCDC51, BRF2, TOP3A, DDIT3, TEF, MOB3A, ZNF526, C12orf43, MTNAP1, RBBP6, ORC5, ZNF627, IP6K1, PATZ1, GPR75, TBL2, SLC46A1, ZNF250, PRICKLE3, ZBTB48,
RAET1K, NUDT6, RAD52, MASTL, BBS12, RBM15B, CCDC127, E2F5, ZNF181, ATP5MF-PTCD1, RPUSD2, MAP3K14, WDR53, AEN, IRS1, ATRIP, LRIG2, YAE1, TEX19, ZNF34, C19orf44, ZNF202, SPECC1L, ZNF79, ARMC7,
ZNF16, TMEM177, CYREN, IL21R, ITPRIPL1, ASTE1, ZBED8L, ZSCAN32, TMEM115, ZNF189, ZNF180, P2RY8, RP11-80H18.3, INTS5, SLC35C1, IMP3, TIGD2, WDCP, ZNF263, ZNF747, HOMEZ, HSH2D, PRR3, IPPK, ZKSCAN4,
ZNF7, OXSM, IPCEF1, THAP10, SMG8, GPATCH1, KBTBD7, LYSMD1, NAIF1, NFKBIE, RP5-1028K7.3, E2F8, ELAC1, ZKSCAN2, ZNF623, MAU2, PHF12, GZF1, TSTD2, IFIT2, PARS2, PELO, S1PR1, RPP14, TRIM69
